# LJP007 A549 24H-CGP-60474-3.33

Organism: Homo sapiens
Source: Enrichr library LINCS L1000 Chem Pert
Set type: genes differentially expressed after treatment with a drug or compound
Resource: https://clue.io/

Up-regulated or higher (44):
AMFR, AQP1, ATF3, CADM1, CFI, COL11A1, COL1A2, COLEC12, CPE, CTSZ, DEPTOR, DKK3, ECM1, EFEMP1, EGR1, FOLR1, GPM6A, GPNMB, IL1R1, KCNMA1, LOX, LRRC17, LTBP1, LY96, MN1,
MXRA5, NR4A2, ORM1, PERP, PLVAP, PPT1, PRDX2, PTGS1, RARRES2, RGS16, SCPEP1, SERPINF1, SMYD3, ST6GALNAC2, STC1, TF, THY1, TIMP3, TTC3

Down-regulated or lower (33):
AMD1, ATP1B1, BAG3, CCNB2, CDC20, CDK1, CDKN1B, DKK1, DNAJB1, HSPA1A, HSPA8, HSPH1, KRT14, KRT6B, KRT7, MKNK2, MYBPC1, NFIB, NFKBIA, NOP56, PLIN2, POLE2, POLG2, RAE1, RNPS1,
RPL36AL, SMAD3, TIMM9, TLE1, TM4SF1, TRAPPC3, TXLNA, USP22
